Organism: Homo sapiens
Source: Harmonizome dataset Tahoe Therapeutics Tahoe 100M Perturbation Atlas
Set type: drug perturbation
Association: gene-drug perturbation associations by differential expression of gene following drug perturbation
Measurement: gene expression by RNA-seq

Increased expression (100):
- FTH1 (ferritin heavy chain 1)
- NAMPT (nicotinamide phosphoribosyltransferase)
- RBMS3 (RNA binding motif single stranded interacting protein 3)
- NPC1 (NPC intracellular cholesterol transporter 1)
- EGFR (epidermal growth factor receptor)
- DSCAM (DS cell adhesion molecule)
- AKAP9 (A-kinase anchoring protein 9)
- LRRC49 (leucine rich repeat containing 49)
- FNDC3B (fibronectin type III domain containing 3B)
- RB1CC1 (RB1 inducible coiled-coil 1)
- SKAP2 (src kinase associated phosphoprotein 2)
- EEF2 (eukaryotic translation elongation factor 2)
- PTPRR (protein tyrosine phosphatase receptor type R)
- ECE1 (endothelin converting enzyme 1)
- CAB39 (calcium binding protein 39)
- CD44 (CD44 molecule (IN blood group))
- PABPC1 (poly(A) binding protein cytoplasmic 1)
- ZBTB20 (zinc finger and BTB domain containing 20)
- SIPA1L1 (signal induced proliferation associated 1 like 1)
- TGM2 (transglutaminase 2)
- VIM (vimentin)
- NR3C1 (nuclear receptor subfamily 3 group C member 1)
- PRELID2 (PRELI domain containing 2)
- MYC (MYC proto-oncogene, bHLH transcription factor)
- HDAC9 (histone deacetylase 9)
- FRMD4A (FERM domain containing 4A)
- DCBLD2 (discoidin, CUB and LCCL domain containing 2)
- CXCL5 (C-X-C motif chemokine ligand 5)
- MON2 (MON2 regulator of endosome-to-Golgi trafficking)
- HIVEP2 (HIVEP zinc finger 2)
- MYOF (myoferlin)
- CENPF (centromere protein F)
- NCOA7 (nuclear receptor coactivator 7)
- FAM107B (family with sequence similarity 107 member B)
- GPRC5A (G protein-coupled receptor class C group 5 member A)
- RPL7 (ribosomal protein L7)
- RPL3 (ribosomal protein L3)
- NPM1 (nucleophosmin 1)
- ZC3H12C (zinc finger CCCH-type containing 12C)
- FRMD5 (FERM domain containing 5)
- BACE2 (beta-secretase 2)
- TFPI (tissue factor pathway inhibitor)
- CXCL8 (C-X-C motif chemokine ligand 8)
- CAMK2D (calcium/calmodulin dependent protein kinase II delta)
- CXCL3 (C-X-C motif chemokine ligand 3)
- PHLDA1 (pleckstrin homology like domain family A member 1)
- GCC2 (GRIP and coiled-coil domain containing 2)
- TMTC2 (transmembrane O-mannosyltransferase targeting cadherins 2)
- RAD51B (RAD51 paralog B)
- HSP90AB1 (heat shock protein 90 alpha family class B member 1)
- HUWE1 (HECT, UBA and WWE domain containing E3 ubiquitin protein ligase 1)
- SPRED1 (sprouty related EVH1 domain containing 1)
- EIF4H (eukaryotic translation initiation factor 4H)
- RARS1 (arginyl-tRNA synthetase 1)
- COXFA4L3 (cytochrome c oxidase associated subunit FA4L3)
- ACSS2 (acyl-CoA synthetase short chain family member 2)
- KIAA1328 (KIAA1328)
- SCFD1 (sec1 family domain containing 1)
- FHIT (fragile histidine triad diadenosine triphosphatase)
- MAML2 (mastermind like transcriptional coactivator 2)
- TBC1D5 (TBC1 domain family member 5)
- BLTP1 (bridge-like lipid transfer protein family member 1)
- PRKRIP1 (PRKR interacting protein 1)
- PPIA (peptidylprolyl isomerase A)
- CXCL2 (C-X-C motif chemokine ligand 2)
- PRKCSH (PRKCSH beta subunit of glucosidase II)
- MSN (moesin)
- DAAM1 (dishevelled associated activator of morphogenesis 1)
- CCSER1 (coiled-coil serine rich protein 1)
- MKI67 (marker of proliferation Ki-67)
- SIPA1L2 (signal induced proliferation associated 1 like 2)
- FAM3C (FAM3 metabolism regulating signaling molecule C)
- KLF6 (KLF transcription factor 6)
- SRRM2 (serine/arginine repetitive matrix 2)
- AP3B1 (adaptor related protein complex 3 subunit beta 1)
- GPR107 (G protein-coupled receptor 107)
- PELI1 (pellino E3 ubiquitin protein ligase 1)
- KIAA1217 (KIAA1217)
- TCERG1 (transcription elongation regulator 1)
- TTLL10 (tubulin tyrosine ligase like 10)
- ADAMTS16 (ADAM metallopeptidase with thrombospondin type 1 motif 16)
- TLN1 (talin 1)
- IL1R1 (interleukin 1 receptor type 1)
- MAP3K9 (mitogen-activated protein kinase kinase kinase 9)
- RPL35A (ribosomal protein L35a)
- GPBP1L1 (GC-rich promoter binding protein 1 like 1)
- ITPR2 (inositol 1,4,5-trisphosphate receptor type 2)
- TGFB2 (transforming growth factor beta 2)
- FAM114A1 (family with sequence similarity 114 member A1)
- DCUN1D3 (defective in cullin neddylation 1 domain containing 3)
- DOCK4 (dedicator of cytokinesis 4)
- TBCK (TBC1 domain containing kinase)
- GOLGA3 (golgin A3)
- SON (SON DNA and RNA binding protein)
- MCL1 (MCL1 apoptosis regulator, BCL2 family member)
- AHI1 (Abelson helper integration site 1)
- PPP1R3B (protein phosphatase 1 regulatory subunit 3B)
- RPS23 (ribosomal protein S23)
- CALU (calumenin)
- SLC25A37 (solute carrier family 25 member 37)

Decreased expression (100):
- FN1 (fibronectin 1)
- ITPR1 (inositol 1,4,5-trisphosphate receptor type 1)
- HSP90B1 (heat shock protein 90 beta family member 1)
- PDE4D (phosphodiesterase 4D)
- GRB10 (growth factor receptor bound protein 10)
- CAMK1D (calcium/calmodulin dependent protein kinase ID)
- TMSB10 (thymosin beta 10)
- AGAP1 (ArfGAP with GTPase domain, ankyrin repeat and PH domain 1)
- HSPA5 (heat shock protein family A (Hsp70) member 5)
- SDK1 (sidekick cell adhesion molecule 1)
- RICTOR (RPTOR independent companion of MTOR complex 2)
- PITPNC1 (phosphatidylinositol transfer protein cytoplasmic 1)
- HMGA2 (high mobility group AT-hook 2)
- DPYD (dihydropyrimidine dehydrogenase)
- UBR5 (ubiquitin protein ligase E3 component n-recognin 5)
- TFPI2 (tissue factor pathway inhibitor 2)
- CDH13 (cadherin 13)
- APBB2 (amyloid beta precursor protein binding family B member 2)
- FAM13A (family with sequence similarity 13 member A)
- PSD3 (pleckstrin and Sec7 domain containing 3)
- RBPJ (recombination signal binding protein for immunoglobulin kappa J region)
- PTPN12 (protein tyrosine phosphatase non-receptor type 12)
- GAPDH (glyceraldehyde-3-phosphate dehydrogenase)
- MTSS1 (MTSS I-BAR domain containing 1)
- PTMA (prothymosin alpha)
- WAC (WW domain containing adaptor with coiled-coil)
- MEF2A (myocyte enhancer factor 2A)
- NRG1 (neuregulin 1)
- ERO1A (endoplasmic reticulum oxidoreductase 1 alpha)
- P4HA1 (prolyl 4-hydroxylase subunit alpha 1)
- CLMP (CXADR like cell adhesion molecule)
- AKAP12 (A-kinase anchoring protein 12)
- TIMP1 (TIMP metallopeptidase inhibitor 1)
- STC1 (stanniocalcin 1)
- ITCH (itchy E3 ubiquitin protein ligase)
- CDK14 (cyclin dependent kinase 14)
- IGFBP3 (insulin like growth factor binding protein 3)
- WSB1 (WD repeat and SOCS box containing 1)
- RAB1A (RAB1A, member RAS oncogene family)
- EXT1 (exostosin glycosyltransferase 1)
- LRRFIP1 (LRR binding FLII interacting protein 1)
- RIOK3 (RIO kinase 3)
- NAP1L1 (nucleosome assembly protein 1 like 1)
- S100A6 (S100 calcium binding protein A6)
- PARD3 (par-3 family cell polarity regulator)
- KDM3A (lysine demethylase 3A)
- ANKRD11 (ankyrin repeat domain 11)
- NDRG1 (N-myc downstream regulated 1)
- SERPINE1 (serpin family E member 1)
- FAM20C (FAM20C golgi associated secretory pathway kinase)
- GNAS (GNAS complex locus)
- MAP4K4 (mitogen-activated protein kinase kinase kinase kinase 4)
- PTK2 (protein tyrosine kinase 2)
- USP3 (ubiquitin specific peptidase 3)
- MAP3K2 (mitogen-activated protein kinase kinase kinase 2)
- HELZ (helicase with zinc finger)
- MSRB3 (methionine sulfoxide reductase B3)
- RAP1B (RAP1B, member of RAS oncogene family)
- PARP8 (poly(ADP-ribose) polymerase family member 8)
- ABCA1 (ATP binding cassette subfamily A member 1)
- RBM39 (RNA binding motif protein 39)
- AKAP13 (A-kinase anchoring protein 13)
- BASP1 (brain abundant membrane attached signal protein 1)
- PLOD2 (procollagen-lysine,2-oxoglutarate 5-dioxygenase 2)
- PIAS2 (protein inhibitor of activated STAT 2)
- RABGEF1 (RAB guanine nucleotide exchange factor 1)
- NPEPPS (aminopeptidase puromycin sensitive)
- JARID2 (jumonji and AT-rich interaction domain containing 2)
- UBE2E2 (ubiquitin conjugating enzyme E2 E2)
- PKM (pyruvate kinase M1/2)
- USP34 (ubiquitin specific peptidase 34)
- CUX1 (cut like homeobox 1)
- MAML3 (mastermind like transcriptional coactivator 3)
- FBN1 (fibrillin 1)
- ELL2 (elongation factor for RNA polymerase II 2)
- LOXL2 (lysyl oxidase like 2)
- PRKCA (protein kinase C alpha)
- KDM2A (lysine demethylase 2A)
- ASPH (aspartate beta-hydroxylase)
- SERPINE2 (serpin family E member 2)
- PDIA3 (protein disulfide isomerase family A member 3)
- PGK1 (phosphoglycerate kinase 1)
- SSBP2 (single stranded DNA binding protein 2)
- SLC5A3 (solute carrier family 5 member 3)
- MACF1 (microtubule actin crosslinking factor 1)
- GLIS3 (GLIS family zinc finger 3)
- P4HB (prolyl 4-hydroxylase subunit beta)
- IFI44L (interferon induced protein 44 like)
- LHFPL2 (LHFPL tetraspan subfamily member 2)
- KCMF1 (potassium channel modulatory factor 1)
- HILPDA (hypoxia inducible lipid droplet associated)
- BMPR2 (bone morphogenetic protein receptor type 2)
- NUMB (NUMB endocytic adaptor protein)
- LMAN1 (lectin, mannose binding 1)
- HNRNPU (heterogeneous nuclear ribonucleoprotein U)
- TMTC1 (transmembrane O-mannosyltransferase targeting cadherins 1)
- SEPTIN9 (septin 9)
- ITGB3 (integrin subunit beta 3)
- UBA6 (ubiquitin like modifier activating enzyme 6)
- ADAMTS6 (ADAM metallopeptidase with thrombospondin type 1 motif 6)

Set: Entrectinib_NCI-H1792
Entrectinib perturbation in NCI-H1792 cell line (Tahoe Therapeutics)
